Darolutamide_SNU-423
Homo sapiens, Harmonizome dataset Tahoe Therapeutics Tahoe 100M Perturbation Atlas

Darolutamide perturbation in SNU-423 cell line (Tahoe Therapeutics)

Set type: drug perturbation
Association: gene-drug perturbation associations by differential expression of gene following drug perturbation
Measurement: gene expression by RNA-seq

Increased expression (100):
HSP90AB1, MYH9, SPARC, UGCG, PABPC1, PCBP2, NPM1, UBA6, ATP13A3, OGA, ARRDC3, TOP2A, P4HA1, MXI1, ICAM1, NAMPT, FTH1, HNRNPA1, ERO1A, POTEF, GOLGA4, USP37, HELZ, TSC22D2, EEF1A1,
XPO1, HSPD1, ANLN, CTNNB1, ITGB1, RBPJ, ELL2, SRP54, ZNF292, MATR3, RNF145, USP9X, CENPF, EZR, DSTN, TPX2, MYOF, FHIP1A, ANXA2, BTAF1, APLP2, MSN, LAMP2, PTPRJ, SET,
SPTBN1, ESYT2, CKAP5, CCNL1, TPM3, RBM39, MLLT10, WDR45B, TNIP1, HIF1A, SERINC1, EEF2, MKI67, HNRNPDL, ANO6, ARL6IP1, SPAG9, PDK3, EGLN1, OPTN, KDM3A, UBR2, NONO, BCLAF1, YWHAG,
SMAD3, NUP153, PHIP, ARF4, SRRM1, PICALM, PHC3, YWHAE, SNX3, ADAM17, ECPAS, RLF, PPP1CB, ZNF451, PPP1R15A, YTHDC1, TNRC6A, HNRNPH1, GPBP1, DDX3Y, FXR1, ABCA5, PDPK1, CNNM2, FNBP1L

Decreased expression (100):
GAPDH VIM IQCJ-SCHIP1 HLA-B TPT1 AKAP12 IER3 GLIS3 CD44 CDH13 HMGA2 VCL GBE1 TMSB10 FTL AGAP1 MAGI2 KCNMA1 HDAC9 TRIO MARCKS FRMD4A ZSWIM6 IMMP2L PAPPA
IGFBP3 GRIN2A HLA-A TANC2 EXT1 HSPA5 EGR1 MT2A SDK1 ZBTB38 RPL35A RPS24 NABP1 PDE10A ZMYND8 INTS6 HSP90B1 KYNU RBMS3 NAV1 SIPA1L1 TFPI DIAPH2 NDRG1 IFI16
TMEM132D GNB1 ZBTB20 ASPH FBXL7 RAB7A EGFR RAD51B AFF3 ENO1 LDHA PTPRK RND3 PITPNC1 RPS8 DST IFIT3 BTG1 INHBA FRMPD4 LRRFIP1 ATRX SP100 ZFP36L1 HERC4
GPC6 RAI14 PHLDA1 CTSD PNRC1 RPL9 TMSB4X HLA-E IL1RAPL1 ARL4C ATXN1 RPL23 SQSTM1 EPAS1 UBE2E2 SLC38A1 ABI3BP SOX5 ABCA1 AHNAK IFITM3 ABL2 RPL37A IFI6 KRT19
